Organism: Homo sapiens
Source: ChEA3 benchmark signatures
Content: genes that go up after a single transcription factor is knocked out, knocked down or overexpressed (GEO study)

Genes (194):
AACS, ACSL1, ACTB, ACTG1, AGL, AKR1B1, APELA, APOA1, APOA2, ARL6IP1, BEX1, BEX3, CALM2, CCDC81, CCKBR, CCNG1, CD24, CD63, CD99, CDH2, CER1, CKS2, COL4A1, CPE, CRYM,
CTSV, CXCR4, DCAF6, DKK1, DLK1, DNAJC15, DSP, ECH1, EEF1A1, EEF1A1P9, EEF1G, EIF4A2, EPCAM, EPSTI1, ERRFI1, ESRG, FAM162A, FAM85A, FN1, FOXQ1, FST, FZD5, FZD7, GABARAP, GAPDH,
GJA1, GPR160, GSTP1, GTF2IP1, H3P6, HIF1A, HLA-B, HLA-C, HMGN1, IGFBP3, IGFBP5, KCNK12, KIT, KRT18, KRT19, LAMB1, LAPTM4B, LEFTY1, LEFTY2, LGALS1, LINC00261, LINC00458, LRRN1, MAGED1, MARCKS,
MDK, MGST2, MSMO1, MT-ATP6, MT-CO1, MT-CO2, MT-ND2, MT-ND3, MT-ND4, MXRA7, MYL6B, NACA4P, NCOA4, NUDT4, OST4, OTX2, PAPSS1, PFDN5, PFN1, PFN2, PLPP1, PLSCR2, PMAIP1, PPIA, PRDX1,
PRDX5, PRSS2, PRXL2A, PTGES3, PTGR1, RABAC1, RNASEK, RNF11, RPL10A, RPL11, RPL12, RPL13A, RPL17, RPL18AP3, RPL19, RPL21, RPL23, RPL23A, RPL24, RPL27A, RPL28, RPL3, RPL30, RPL31, RPL34,
RPL37A, RPL39, RPL41, RPL5, RPL9, RPLP0, RPLP2, RPS11, RPS12, RPS13, RPS14P3, RPS15, RPS16, RPS17, RPS18, RPS19, RPS20, RPS21, RPS23, RPS24, RPS26, RPS27, RPS27A, RPS29, RPS3,
RPS3A, RPS4X, RPS4Y1, RPS5, RPS9, RPSA, S100A13, S100A14, S100A16, S100A6, SDC4, SELENOW, SERPINB6, SERPINE2, SHISA2, SLC2A14, SLC2A3, SMYD3, SNURF, SPOCK1, SRPX, SRSF5, SSR4, STC1, STK26,
TBCA, TCEAL9, TFF1, TMEM123, TMEM14B, TMSB10, TMSB15A, TMSB4X, TOMM7, TPT1, TSLIG1, TSPAN13, TTC3, TUBA1A, TUBA1B, TUBA1C, UBA52, UBL5, WFDC2

Experiment: SOX7 OE HUMAN GSE10809 CREEDSID GENE 1271 UP
